Organism: Homo sapiens
Source: Harmonizome dataset Tahoe Therapeutics Tahoe 100M Perturbation Atlas
Set type: drug perturbation
Association: gene-drug perturbation associations by differential expression of gene following drug perturbation
Measurement: gene expression by RNA-seq

Increased expression (100):
LRCH1, DNAJC15, INTS6, VCL, BTBD9, HCN1, SMAD3, B4GALT5, ATXN1, TXNIP, CYP3A5, PAN3, N4BP2L2, ZMYM2, EGLN3, PLSCR2, RAD51B, ZNF292, PTBP3, CHST11, FNDC3A, LPP, VMP1, NFAT5, ANXA2,
RNF43, FNIP1, ZBTB20, NRIP1, LRBA, DSCAM, ERRFI1, VPS13B, GMDS, SHB, UTY, YAP1, UBR2, MCTP2, PRELID2, ANKRD17, IFNGR1, PTEN, MAP7, EFNB2, ARHGAP26, SNTB1, ARHGAP32, SPRED1, GBE1,
ASPH, RUNX1, PRKCA, EREG, SBF2, ANKRD10, ITCH, ENOX1, RALGAPA2, AP3B1, MAN1A1, TNFRSF21, AKAP13, NCOA3, PIBF1, BIRC6, TBC1D22A, EXOC4, MBD5, GSK3B, SORBS1, RPS6, ZSWIM6, FOXP1, DIAPH3,
CPEB4, ITFG1, ZDHHC20, ARB2A, CTNNA1, PHLDA1, WWOX, MED13L, AHI1, MBNL1, KDM6A, UBAC2, TCF7L2, DIP2B, ARHGEF12, HIVEP3, PUM1, MGAT5, FGD4, METTL15, TUFT1, MKLN1, PADI1, PHC3, FRK

Decreased expression (100):
B2M EPSTI1 TPT1 HLA-B LOC102724023 LYZ SQSTM1 FOS PTMA HLA-E JUN LMO7 EZR SCD PARP14 PLA2G2A GAPDH ZMYND8 EGR1 H1-0 IFIT3 ITGA6 MX2 LCN2 IFI6
RRBP1 SLC38A1 RIGI SPATA13 PERP CANX TMC5 IFIT2 FTH1 NCOA7 SYNE2 GCLC IFI27 TSC22D1 TMSB10 WDR45B XAF1 MUC20 LOC112694756 FTL EPHB2 EPCAM S100A6 HSP90B1 MUC13
EPS8 IGFBP3 ITPKC HLA-A STAT3 MX1 TNFSF10 IFIH1 SLC7A1 HSPA5 ATF4 RPL35A ACTG1 TFRC ABLIM1 MT2A APOL1 UBC HLA-C SDCBP2 KDM3A BLZF1 BTG1 EXT1 IRF1
EIF1 CDHR2 STAT1 BAIAP2L1 RPL7L1 OAS1 IFITM3 HNRNPU CSTB GCC2 AHNAK PPP1R15A ANXA4 YWHAB SLC12A2 SPDYA ABCA1 UGDH ATP1B1 KPNB1 IER2 NFKBIZ PGK1 PTPRF SSH2

Gene list: Hydroxyurea_COLO 205
Hydroxyurea perturbation in COLO 205 cell line (Tahoe Therapeutics)
